Organism: Mus musculus
Source: Enrichr library Gene Perturbations from GEO
Set type: genes differentially expressed after knockdown, knockout, mutation or overexpression of the named gene
Resource: http://www.ncbi.nlm.nih.gov/geo/

Up-regulated or higher (326):
Abcg2, Ackr1, Acp5, Actn4, Adipor1, Agtr1a, Ahsp, Alad, Alas2, Aldh1a1, Alox5ap, Ankrd13a, Anp32b, Apeh, Apol8, Aqp1, Arf5, Arhgdia, Arrb1, Asf1b, Atp5f1b, Atp5mf, Atp6v0c, BC094435, Birc5,
Blvrb, Bnip3l, Bpgm, Bsg, Btla, C1qa, C1qb, C1qc, C4b, Ca1, Ca2, Camp, Capns1, Carhsp1, Cavin2, Ccna2, Ccnb2, Ccnd3, Ccndbp1, Cd24a, Cd5l, Cd79a, Cd82, Cd9, Cdc25b,
Cdc6, Cdca8, Cdk1, Cdkn2d, Cdr2, Chac2, Cks1b, Cks2, Clca1, Cldn13, Clec1b, Cmas, Cox4i1, Cox5b, Cox6a1, Cox6b2, Cpeb4, Creg1, Ctbp1, Ctsd, Ctse, Cyb5a, Cyp4b1, D17H6S56E-5, Ddit4,
Dek, Dhrs11, E2f2, Eef2, Elane, Emilin2, Eno1b, Epb42, Epor, Ermap, Ero1a, Errfi1, Fam117a, Fam220a, Fbxo5, Fech, Fen1, Fhdc1, Fth1, Fzr1, Gabarap, Gapdh, Gata1, Gch1, Gclm,
Gfi1b, Glrx5, Gm12191, Gm16374, Gm6402, GM6453, Gmnn, Gnai2, Gnb2, Gp5, Gpx1, Gpx4, Grina, Gstm5, Gypa, Gypc, H2ac23, H2ax, H2az1, H3f3b, H3f5, Hagh, Hbb-b2, Hdgf, Hemgn,
Hk1, Hmbs, Hmgb2, Hmgb3, Hycc1, Icam4, Ifitm2, Ifitm3, Ifitm6, Ifrd2, Igfbp4, Igha, Ighg1, Ighg2b, Ighg3, Ighm, Igkv4-72, Igkv6-20, Igkv6-23, Igkv6-25, Igkv8-30, Igkv9-120, Ilk, Inhca, Irf7,
Isca1, Isg15, Isg20, Itga2b, Itgb2, Itm2b, Josd2, Kel, Klf1, Kpna2, Laptm4a, Lbr, Lcn2, Lgals3bp, Lgals9, Lig1, Lmo2, LOC100503055, LOC100504949, Lpcat1, Lrg1, Ltf, Ly6a, Lyl1, Map2k3,
Marchf2, Marchf8, Mcm2, Mcm7, Metap2, Mgst3, Mki67, Mknk2, Mkrn1, Mpo, Psap, Ncoa4-ps, Ndufa3, Ndufb9, Nfe2, Ngp, Noct, Nptn, Nt5c3, Nudt4, Odc1, Pabpc1, Pabpc4, Pcna, Pdzk1ip1,
Pf4, Pfn1, Picalm, Pigq, Pira1, Pira2, Plac8, Pnp, Pnpo, Ppbp, Ppm1g, Ppp1r15a, Prc1, Prdx2, Prkar2b, Prtn3, Psmb7, Psmd8, Psme1, Ptp4a3, Pttg1, Rabac1, Rad23a, Ranbp1, Ranbp10,
Rbm3, Rbm38, Reep5, Rgs10, Rhag, Rhd, Rhob, Rnf123, Rpia, Rpl23a, Rpl27, Rpl27a, Rpl28, Rpl31-ps12, Rpl32, Rpl36, Rpl37rt, Rpl38, Rpl41, Rpl7a, Rplp1, Rplp2, Rps10, Rps16-ps2, Rps18-ps6,
Rps21, Rps26, Rrm1, Rrm2, Rsad2, S100a8, S100a9, Sec61g, Selenow, Serinc3, Slc11a1, Slc16a1, Gda, Slc25a37, Slc25a38, Slc25a39, Slc29a1, Slc38a5, Slc3a2, Slc43a1, Slc48a1, Slc4a1, Slc7a5, Slpi, Smoc2,
Smox, Snca, Snhg8, Spta1, Add1, St3gal5, Stab2, Stard10, Stmn1, Sumo2, Tal1, Tent5c, Tfdp2, Tfrc, Tgfbi, Thbs1, Tipin, Tk1, Tle5, Tma7, Tmcc2, Tmem14c, Tmem234, Trak2, Trim10,
Trim28, Tspan33, Tuba1b, Tuba4a, Tubb1, Tubb5, Txn1, Txndc5, U2af2, Ubac1, Ubb-ps, Ube2c, Ube2e3, Ube2o, Ube2s, Ucp2, Urod, Uros, Vcam1, Vwf, Xbp1, Xpnpep1, Ybx3, Ypel3, Zfas1,
Zfpm1

Down-regulated or lower (274):
1200015M12Rik, 5830469G19Rik, 9930031P18Rik, A130071D04Rik, A430108E01RIK, Actg1, Actr2, Actr3, Ahsa1, Ahsa2, AI467606, Akna, Amy2a4, Anxa5, Apoe, Arf1, Arhgap30, Arhgdib, Arl6ip5, Atp5f1a, Atp6ap2, Bach2, Bank1, BC017643, BC031181,
BC035044, Bcap31, Blnk, Btg1, Btg2, C030046G05, C3, Cacybp, Calm2, Capza1, Capza2, Cpb1, Cbfb, Ccdc117, Ccl21a, Ccnl1, Cct2, Cct3, Cct5, Cct6a, Cct7, Cd2, Cd3d, Cd48, Cd52,
Cd53, Cd72, Cd79b, Cd83, Cel, Cela1, Cela2a, Cela3b, Cfd, Cggbp1, Chchd2, Chordc1, Clec4n, Clk1, Clps, Clu, Coch, Col3a1, Cox7a2l, Cpa1, Cpa2, Cstf2t, Ctrb1, Ctrc, Ctrl,
Ctsh, Ctsl, Cxcl13, Cxcr4, Cyrib, Cytip, D130062J21Rik, Ddx3y, Ddx5, Cr2, Dnaja1, Dnajb1, Dnajc7, Dock11, Dpt, Eef1a1, Eif4a2, Elovl5, Fam107b, Fam111a, Fcmr, Gdi2, Gga2, Gimap4, Gimap8,
Gm10268, Gm13430, GM19420, GM19558, GM20253, Gm4076, Gm6788, Gm8225, Gng10, Gpbp1, Gpr18, Gsn, Gvin1, Gzma, H2-Aa, H2-Ea, H2-Eb1, H2-Ob, Hba-a2, Hbb-b1, Heca, Helz2, Herpud1, Hexb, Hmgn1,
Hnrnpa2b1, Hnrnpa3, Hnrnpdl, Hnrnph1, Hsp90aa1, Hsp90ab1, Hsp90b1, Hspa1a, Hspa1b, Hspa5, Hspa8, Hspb1, Hspd1, Hspe1, Hsph1, Htra1, Ifi203, Ifi204, Ifi30, Ifi47, Igkv15-103, Iglc2, Il1b, Il2rg, Irf1,
Ivns1abp, Jchain, Kctd12, Klk1, Kxd1, Lgals1, LOC100504120, LOC433053, LOC552902, LOC630855, Lpl, Lrrk2, Ltb, Ly6d, Ly86, Lyz1, Lyz2, Malat1, Malt1, Man1a, Marco, Mat2a, Mcl1, Mef2c, Mfge8,
Mndal, Morf4l1-ps1, Morf4l2, Mrfap1, Ms4a1, Msn, Myl6, Mzb1, Naca, Nfkbia, Nfkbie, Niban3, Nme2, Oat, P2ry10, P4ha1, Pcbp2, Pla2g2d, Pnlip, Pnliprp1, Polr2g, Ppid, Prdx1, Prss1, Prss2,
Prss3, Prss3b, Psme2, Ptges3, Ptprc, Ptprcap, Rhoq, Rnase1, Rpl10a, Rpl11, Rpl13a, Rpl17-ps9, Rpl22l1, Rpl23, Rpl26, Rpl35a, Rpl36al, Rpl36a, Rpl6, Rpl9, Rps2, Rps3a1, Rps5, Rps8, Rsrp1, S1pr3,
Samd9l, Selenop, Serp1, Serpina1c, Sesn3, Sf3b1, Sh3bgrl, Shisa5, Slc38a2, Slfn2, Smim14, Snx2, Spcs2, Spib, Srgn, Srsf7, Stag2, Stip1, Stk17b, Swap70, Sycn, Tagln, Tcp1, Tgtp1, Timd4,
Tmsb10, Tmsb4x, Tnfrsf13b, Tnfrsf13c, Lcp1, Trav9d-3, Trp53inp1, Try5, Tuba1a, Ubc, Ube2d3, Uso1, Uspl1, Vim, Wipf1, Xlr4b, Ythdc1, Ywhae, Ywhah, Zbtb18, Zfp36l1, Zfp946, Zg16

Gene set: Il1rn KO mouse GSE7657 sample 1692
Study: GSE7657
